GPR128 knockdown 96h MCF7
Homo sapiens, Enrichr library L1000 Kinase and GPCR Perturbations

Set type: genes differentially expressed after knockdown, knockout, mutation or overexpression of the named gene
Resource: https://clue.io/

Up-regulated or higher (300):
SPAM1, HCLS1, CYP26A1, TMED9, ZSCAN32, REV1, VPS13B, AJAP1, SLC6A20, CSTF2, STXBP2, EIF3I, ABCD3, LONRF3, MSH3, FOXE3, MBD5, CCT6B, ALDOAP2, STRA13, CDKN2A, HOXB8, CCDC33, BZW2, TNNI3K,
ZNF654, HIGD1B, ESR1, PLA2R1, CANX, SLC45A2, KLRA1P, CBLIF, RPS10, UPK2, KRTAP5-8, RASSF8, SH2D4A, CDK2, NBR1, APOBR, SLC5A4, HR44, S100G, KANK3, LHX3, TEK, GTPBP2, SRR, NXPH3,
PTPN1, RNF185, VAV3, PRKAA2, HMGA2, ALCAM, SLC4A1AP, CCT8, P2RX6, SLC25A20, SLC66A2, MCCC1, HPS1, RBPJ, SMAD5-AS1, DNAJC28, NDUFAF1, EHD4, OR51E2, ZNF10, SLC1A7, ARMCX4, OR10J1, GLS, MTNR1A,
PTGDR2, CDH1, ASCL3, LINC01558, PCDHGB5, BNIP3, NPY2R, GALNS, TSC22D3, GRIN2B, PPP1R14D, CLEC1A, FTSJ1, DNAH6, MFAP3L, MC2R, BTNL2, DLGAP1, IDO1, PKP2, KIR3DL1, ZNF202, WDR55, RNF17, VAC14,
SIKE1, MEAK7, C22orf31, CHRM5, FAM3A, IFIH1, NDUFB5, CSN3, SEC14L5, EVI5, OCLN, LOC100507009, CYP11B2, MAMLD1, HFE, CNTNAP3B, SMIM2, WHR1, PROP1, TMEM184C, GRINA, ZNRD2, GRIK4, PRPH2, LGR5,
ARHGEF15, TBX6, CORT, C2CD2L, FSTL4, CPED1, PAFAH1B2, LOC647070, KIF26B, TLN2, TACR1, SEPTIN4, FBXW10B, HHLA2, TMED1, CTSK, TBC1D22A, TRIM48, IFNA14, METTL4, MRPS15, CAPN10, EEA1, KCNJ4, PLEKHG3,
PAX2, AGBL2, ROGDI, H2BC21, GRIN1, FLJ20712, SETD4, CYP2A7P1, TAS2R3, IL25, GPR6, RMDN3, RAB1B, CD80, PPIP5K2, BMP15, RPS14, CEP164, PDZD7, ENPEP, FNBP1L, AKAP1, LZTS1, UBE2M, USP29,
PPEF1, ELP6, CASP10, BFSP2, LMF1, OR2H2, TMC7, APBB2, TLL2, MYBPC3, COA4, PMS2P4, NEU2, VAMP5, TEX264, GPR176, SLC12A3, SCN5A, CD5, TSSK2, EMX1, KPNA6, VPS11, MCCC2, ZNF702P,
OTOF, KAT6B, TRBV10-2, UCP1, HLA-F, SKIC8, CNKSR2, JMJD7, COPS2, ITGA2, DGKQ, ELAC2, NTSR1, HECW1, CORO1B, PPP4R4, ELAC1, BRWD1, MZT2A, KIR2DL3, RPL7, PPBPP2, KRT19P2, PACC1, G3BP1,
KLRC3, KIAA0509, CCDC69, PLEKHS1, MYO15A, MAP1A, MATR3, WSB1, H2BC5, GNMT, LGALS8, NR2F6, LDAH, COL19A1, PKDREJ, PCDH11X, ASMTL-AS1, ZNF197, DNASE1, TRIM46, ATP5PF, GSK3A, APOL5, IFNB1, LLGL1,
HCRTR1, GABPA, WRAP53, SPATA31C2, MAP4K3, SMG7-AS1, ANKRD40CL, PPP2R5A, CHRNA1, SIX3, SNAP23, REPS2, ADAMTS8, ZCCHC10, CHIA, BRD7P3, TMEM223, FRMD1, ANKRD12, IGHG1, SLC6A6, DIAPH2-AS1, SPMAP2, GPR63, AMOT,
DGCR5, RBMY2FP, HIF1A, DMXL1, MLH3, HECTD4, CPT2, KCNK13, KIRREL1, TOR1B, TRAPPC9, RPS6, B4GALT7, PPP1R3A, GNA14, A4GNT, ADAMTS6, LINC00652, TGFA, H3C10, TOM1L2, TIMP3, SDHB, TMEM8B, AVPR1A

Down-regulated or lower (300):
RPP38, ZFTA, CDKL5, PRRG2, ENGASE, RPH3A, RANBP3, SNRNP27, LAMB4, CTBP1, SSTR1, CSHL1, TIMP4, COG5, LRRC14, RAE1, PIGB, GOLGA2, SLC15A1, MYH11, RBM7, ZNF442, PTGES3, RBM8A, PARP4,
RPSA, JADE2, DNAJC1, COMMD3, KRT37, GPN1, CADM4, TMEM50A, ABCB6, ZNF134, PURG, PKMYT1, DCTN6, IMMT, RBM15, LTBP3, OBP2A, NELFA, SLC18A1, ABCB8, MPZL1, TRIM14, SMPDL3B, TLE1, SUPT20H,
MED22, FBXW2, UBA3, CSK, EIF6, RPL21, ZNF12, PSMB2, CA5A, PRPS1L1, RALGPS2, APLNR, ZMYM2, EPHA2, RAI2, HGH1, PLEKHA2, TMEM185B, GRK1, ROR2, SEMA3F, KRT35, CD2AP, EMC3, F12,
ARHGAP44, LRP5L, CCIN, KLK3, DDX42, RAB3B, RABGAP1, RPA1, RPS3, RCL1, ANG, ATXN7L1, PTCD1, CDK4, CSNK1G1, NPHP1, BUB1, FHIP2B, GOLGA4, CYB561D2, TIMM8A, NOP14-AS1, CTDSP2, KPNA3, KSR1,
GINS1, TTTY2, NUBP2, MATN4, SRD5A1, TUBG2, CSPG5, AKAP8L, PGD, TRIM66, TEF, POU6F2, TBR1, PKD2L2, MYT1L, COLGALT1, LIG1, DRD3, HNRNPA3P1, TIMELESS, TAB2, PCNA, WDR82, PCDH12, NKX2-8,
NAALADL1, UBR7, GNB2, PDS5B, PDLIM4, SMG7, NUP58, RPL39, SPEG, WDR4, HSD17B3, ASIC3, SPTBN1, CD3G, COQ3, ERCC3, ARHGAP1, GRIN2D, SRRM1, RERGL, TTLL4, MSTN, KLK2, ZNF3, ENTPD5,
APC2, ZNF430, NLGN4Y, FSHB, TPM2, ZBTB24, MYD88, PML, RAD1, NUP188, TFR2, SMG5, CMA1, BMP8B, FAM153A, SPIB, BARD1, SUGP2, CLBA1, MTERF1, FAM50B, RPS27, JPH2, IQCE, CNGA3,
NDUFS7, SYNPO2L, SCRN1, DCX, N4BP2L2, SLC22A5, SLC6A11, STRN4, E2F1, MXD4, ADD1, BLCAP, ESD, DDX24, RASSF4, ORAI2, DEPDC5, EBNA1BP2, FRMD4B, PLPPR2, PIMREG, ZNF362, CBARP, EXOC3, RAD23B,
KCTD7, NEUROG2, TMEM40, ARHGEF11, TJP1, ASPM, SLC5A6, PPM1F, NTRK1, DPY19L1P1, CACNA1I, MOS, MRPL52, XRCC5, USP20, CADPS, KIF2C, HJURP, NECTIN1, WEE1, EIF2D, SCML2, KNL1, ITGB1BP1, GNAT1,
HTR7P1, ONECUT2, LDB2, CYP20A1, SLC9A5, NEDD8, INTS1, DSN1, LDLR, RALB, POLR2D, SLC19A1, N4BP2L2-IT2, HNRNPR, BRF1, MAPKAPK3, GNL3L, ANGPTL7, ITGAE, ZNF813, OCM2, HOOK2, FANCC, ADRB1, CDC25A,
POMT2, CRYGC, DLEU2, DMWD, MYH15, NSFL1C, PPIEL, CRBN, SIRT6, CPLANE1, TBX19, ZNF287, MAFG, UBTF, XPO1, SPTAN1, POLR2I, EXTL3, KLHL25, TUBA4A, KCTD9, UNC93A, GGNBP2, RPL36, RPS15,
ATP6V0A2, GOLGA3, ZDHHC3, SNTB2, NPDC1, MCPH1, PRKN, FSTL3, ARPC1B, PCMT1, HLA-DMA, ICMT, CUBN, METTL5, KIAA0087, TCP1, CHD3, CHEK2, ERG28, MAP3K9, ASNSD1, DCTD, PUS3, SH3BP2, ETV6
